Organism: Homo sapiens
Source: Enrichr library LINCS L1000 Chem Pert
Set type: genes differentially expressed after treatment with a drug or compound
Resource: https://clue.io/

Up-regulated or higher (50):
ABR ACO2 ADH5 AMDHD2 AP2S1 AP3S2 ARID5B ASS1 B3GALT4 BAZ2A BZW1 C5 CACNG4 CACNG5 CBLL1 CCL25 CCL5 CCR9 CD33 CDC14B CDC40 COA1 CORT CYLD CYP2W1
DDR2 DICER1 DKK3 EDNRB FAM149B1 FBXL12 HS3ST1 HSD17B11 IL22RA1 IQSEC3 JPT2 MAIP1 MAP2K2 MTMR7 MVB12B NPM1 PLEKHH3 RAC2 SMNDC1 SNCA SORBS3 TCERG1 TMCO1 TRIM13 UBE2C

Down-regulated or lower (19):
KCNK10, BEX4, CTDP1, DSP, RBMS1, COCH, ATXN7L1, MELK, ITSN1, NFX1, CPNE6, BRAP, TUBB6, NOSIP, ABHD2, HSPH1, NPRL3, ASGR1, RETREG2

Gene set: CPC017 MCF7 6H-ag-879-10.0
